HIF1A (DataSet_01_224)
Homo sapiens, KnockTF

Method: differential expression after knockdown or knockout of a transcription factor or cofactor; direction is not given

Most changed genes, in the source's order (500):
PPP1R14C, ATP5MC1, PPFIA4, ITPR1, BMP6, ITPK1, INSIG2, HIF1A, FAM162A, BNIP3, S100A9, PPP1R3C, ALDOC, NPTX2, RASD1, MCTP1, SERPINE2, TNNC1, CA9, CA2, PI3, TUBB2B, SPINK4, PDK3, KIF1A,
CLIC3, SLC38A1, RCOR2, HTR3A, REEP1, PFKFB4, SERPINE1, NPTX1, S100A8, GDF15, CDH2, BMP5, IL1B, SLC12A3, TMED5, SHMT1, PPL, RSBN1, WNT3A, CAMKV, ODAM, GJC2, ATP5MF, PPP1R16A, ATP1B1,
S100A14, NT5E, LMO7, AMOT, UCHL1, EFHD1, ENO3, PMAIP1, RENBP, CA12, DOCK11, RAB20, FLOT2, NRG4, ANKRD19P, PTGS2, ISYNA1, STMN3, EXOSC8, HBQ1, HES6, EFR3A, PURB, CEMIP2, ETV5,
RPRML, HSPA12A, GYS1, CRYBB2, GAL, ENO2, TGM2, PGM2L1, ATP6V0E2, PCSK1N, SLC16A10, TACSTD2, CD46, PNMA8A, HEXB, HEY2, IER5, ANXA7, HOXD10, RYBP, RNF138, TCEA3, IGFBP2, EMP1, HNRNPC,
NOL3, CCND1, MFAP5, P4HA2, TLE1, FAM117B, ANG, EFEMP1, SH3PXD2A, HOXA9, MYPN, COL12A1, TXNRD1, NNMT, HEATR5A, PRPH, NEFM, GSTP1, MDK, ABCB6, RGMA, FAM89A, H19, SOX8, DKK1,
MFGE8, OAF, HBP1, PDK4, RNASE4, EPDR1, OCRL, TLE6, TMEM47, BEX2, SPAG4, FOSL1, GLDC, MARCKS, OAS1, SLC45A3, CASP9, RAI14, FGFR3, DIO2, PPME1, ABCC2, LAPTM4A, HOXD13, SFMBT2,
TSPAN7, KIF5C, NMI, GLRX, EIF4E3, CGN, VLDLR, SLC39A6, NKD2, ALDH1A2, HAND1, FGL1, MOCS2, CMTM8, CAV2, P2RY11, GPX3, ALKBH3, UCA1, GPR160, CKMT1A, SLC27A3, NKX2-5, MAGED1, QPRT,
BCKDHA, GLIPR2, POU4F1, ECE2, RDH10, PNMA2, SPINK5, RBPJ, CTSH, ANKZF1, ITGB2, KIT, TUBA4A, MACROH2A2, TSPAN8, AGMAT, CKB, NES, JAM3, SH3GL3, ALCAM, AURKB, ATPAF2, ACKR3, LOX,
SLC25A36, PKIA, RAC3, RBPMS2, TSPAN13, QSOX1, KLRC3, SPINK2, CPT1C, MOXD1, BATF3, LRATD2, MOB4, LOC93622, NUDT18, BMP7, PMP22, SOCS2, FAM171A1, MUC1, FAM20B, MAFB, CNN3, CCNG2, FZD9,
TLE4, LIN28B, CMTM7, ROBO3, GPRC5C, RRAGD, KRT7, WDR25, SLAIN1, ECHDC2, KRT80, RNMT, ATP6V1A, PPP2R5B, IRF8, DNMT3B, FXYD6, FBN2, LY6G6D, APAF1, LEF1, YAP1, ERO1A, FOXC2, KLHL35,
HOXD11, ODAD3, ARK2C, GBE1, CDR2, CADM1, VCAN, TFF2, SEC23A, EVPL, SDSL, TMEM135, EGLN1, SNCA, PRSS23, EFNB2, POFUT4, ACOT7, MCOLN2, SLC6A6, SULF2, STARD10, AUTS2, HOXA5, GPC4,
GSTM2, CD164, COL5A2, DUSP28, FRMD3, TENT5C, SERTAD4, GKN2, SCARA3, ETV4, AOX1, ALG1L1P, KLF6, BLOC1S1, NOP56, STK39, HSF2, TPM1, CFB, WSB1, RNF144B, CLIP3, CTSB, EPB41L3, UAP1,
ATP2B4, RFX7, INSIG1, NKX2-2, PLA2G4D, PIK3IP1, SALL2, SMYD2, CAVIN3, SOD2, PHACTR4, DHX32, ENPP4, SYDE1, OAT, RAB3IL1, FOXQ1, CPE, SLC16A5, DIPK1B, KRT8, SLC47A1, IGFBP6, PLIN2, PGGHG,
SEC14L4, CCDC24, GBP1, ROPN1L, PTGDS, RPS28, ZIC3, ASAP2, PIP4K2A, FGG, FHIP2A, SNAP23, CAND2, MXD4, FOXF2, SLC35F1, HCFC1R1, VANGL2, APOC1, ARL14, DEPTOR, NSMCE2, ENDOG, LNPK, TRIM29,
RAP2A, SERPINB2, COL6A1, GCHFR, PIAS2, MPP1, GSTA4, POU3F2, HPS3, NOTCH3, PLPP3, INA, CAMK2N1, KLHDC9, SUB1, CIB2, RADIL, KRT16, CYB5A, GDA, NPC1, YPEL2, ANKRD37, GFPT2, CYFIP2,
AHNAK2, KLRC2, RND2, SMAD6, MOAP1, NFIA, PGK1, CHFR, NRGN, MATCAP1, GPR162, MMD, PRSS8, MOB1A, RAB40B, PELI1, RHOV, PDE4D, CREG2, SNHG9, ZNF703, PTPRK, BNIP3L, HELZ, GTF2E2,
EEF1AKMT3, C4BPB, AQP7P1, HMOX1, HEBP2, HERC3, HOOK2, HAGH, MST1R, IRS4, BAMBI, DTNA, LAX1, SELENOM, RGS17, GCA, HLA-DMB, LGR4, CEACAM1, CDKN2C, RIMKLB, STC2, NRSN2, LPP, NUMB,
KLF2, AGPAT5, CENATAC, CEBPA, TMEM216, TMOD1, AFAP1L1, FBXO28, KCNQ2, CERCAM, OLR1, SLC25A10, SLC44A2, SHOC2, ANXA8L1, FLVCR2, MNT, ACP2, LRIG1, TFPI, VGLL3, FAM110C, ETNK2, GFOD1, GSTM1,
HEYL, MPC1, SEC61A1, MRPL17, IQGAP2, CACNA1H, KIFC2, HOXD9, PAK2, HES7, CCN3, PRELID1, GPAT3, DKC1, RUNDC1, NDRG4, CACHD1, DCP1A, HLA-B, DNAJB2, PIDD1, CCN5, EFNB3, NACC2, GRPEL1,
CKAP4, CHST7, HIPK2, MTCH2, SBK1, CCDC28B, CITED1, SSX2IP, SESN1, XPO4, C1QL4, GOLGA8A, PFKP, MUC16, H1-2, LAMA1, TFAM, ZNF22, AK2, ACVR1, SPINT2, SNAI2, WFS1, KRT18, LYPLA1
